BC-69-CQ95_1uM
Homo sapiens, Harmonizome dataset NIBR DRUG-seq U2OS MoA Box Gene Expression Profiles

Dose=1uM (Novartis)

Set type: drug perturbation
Association: gene-drug perturbation associations by differential expression of gene following drug perturbation
Measurement: gene expression by RNA-seq

Increased expression (2):
RNF223, RPL31

Decreased expression (1):
- TRAF3IP2 (TRAF3 interacting protein 2)
